Organism: Homo sapiens
Source: Enrichr library Gene Perturbations from GEO
Set type: genes differentially expressed after knockdown, knockout, mutation or overexpression of the named gene
Resource: http://www.ncbi.nlm.nih.gov/geo/

Up-regulated or higher (262):
ABAT, ABCB1, ACSL3, ACTG1, AKAP12, ALDH2, ANKMY2, ANXA2, ARL6IP5, ARMCX1, ATP1B1, ATP5F1E, ATP5MK, ATP6V0E1, ATP6V1F, B2M, BCHE, BEX2, BEX3, BEX4, BNIP3L, BTG1, CACNA2D1, CACNA2D2, CAPNS1,
CBFB, CCNG1, CCNI, CD46, CD63, CDH2, CDKAL1, CERK, CHGA, CHGB, CHMP5, CHODL, CLU, CNN3, COLEC11, COXFA4, CPLX1, CPNE3, CREG1, CRIP1, CRIP2, CRMP1, CYP51A1, DCAF6, DCX,
DDC, DDIT4, DEGS1, DNAJB9, DNAJC12, DYNLT3, ECH1, EEF1A1, EEF1A1P9, EEF1A2, EEF2, EFR3A, EIF2A, EIF3E, EIF3H, EIF3L, ELAVL4, ENPP2, ETFA, FAM174A, FBXL16, FDFT1, FKBP1B, FTL, GARS1,
GNAS, GPI, GPX4, GSKIP, H2BC12, HIF1A, HIGD1A, HLA-A, HLTF, HMGCS1, HNRNPA1P10, HPCAL1, HTR2B, ICAM2, IDI1, IGF2, IL13RA2, INAFM1, ISCU, ITM2B, L1CAM, LAMP5, LANCL1, LAPTM4A, LAPTM4B,
LDHB, LGALS1, LGALS3BP, LOC100288985, LOC654342, LRRN3, LYSMD2, MAB21L1, MAGED1, MAGED2, MAP1B, MFSD6, MGAT4B, MIF, MLLT11, MOAP1, MRPL32, MSMO1, MT-CO1, MT-CO2, MT-ND2, MT-ND4, MTUS1, MXRA7, NACA,
NAP1L5, NBDY, NCOA4, NCOA7, NDUFA13, NDUFA3, NDUFB5, NEFL, NFE2L1, NME1-NME2, NME7, NOMO2, NPTN, NRCAM, NSG1, NSG2, OLFM3, OST4, PABPC3, PCDH10, PCOLCE2, PGAM2, PHYHIPL, PIGP, PKIA,
PLD3, PLPPR4, PRCP, PRPH, PSAP, PSME2, PTPRO, RAB6A, RACK1, RALGDS, RASSF3, RBMS1, RBP1, REEP5, RFK, RGS16, RGS2, RGS4, RGS5, RHOQ, RNF11, RNF145, RPL13, RPL13A, RPL13AP6,
RPL14, RPL17, RPL19, RPL21, RPL23A, RPL24, RPL28, RPL29, RPL30, RPL31, RPL32, RPL34, RPL36A, RPL37, RPL39, RPL4, RPL41, RPL5, RPL8, RPL9, RPLP0, RPLP0P6, RPS11, RPS13, RPS14P3,
RPS18, RPS19, RPS23, RPS25, RPS27, RPS3A, RPS5, RTL8C, RTN4, SC5D, SCD, SCG2, SCG5, SCHIP1, SCOC, SERINC1, SERINC5, SH3BGRL, SHC1, SLC10A4, SLC25A6, SLC35G2, SMYD3, SNHG14, SNHG16,
SNHG32, SNURF, SPCS2P4, SSR4, ST13, STARD4, STMN2, STUB1, SYT1, SYT11, TCEAL4, TCF4, TERF2IP, TMEM14A, TMEM205, TMEM245, TMOD1, TMSB10, TMSB4X, TMT1A, TOB1, TOMM20, TPT1, TSPAN13, TSPAN7,
TTC8, TUBA1A, TUBA1B, TUBB2B, TUBB3, UBA52, UCHL1, USP11, YPEL5, YWHAG, ZDHHC2, ZNF423

Down-regulated or lower (338):
CSNK2B, EMG1, COX6C, RBBP8, PTGES3, MRPL3, GTF3C6, SNRPA, COX7A2, ID3, ALYREF, RFC2, GMNN, HSP90AA1, NIPSNAP2, C11ORF48, HAUS1, SEC13, TOMM5, EXOSC8, CDKN3, SSR2, ADRM1, SKA2, UBE2C,
RALA, POLR2J, LSM5, HNRNPDL, PSMA4, PRIM1, UBR7, HNRNPAB, H2AZ1, RAN, PLP2, PSMB5, CBX1, MRPL48, VDAC3, ANLN, ARPC2, CDC26, SNRPF, NUDT1, UBA2, SNRPB, COPS6, XRCC5, SUMO1,
CNOT7, CCT5, RACGAP1, RNASEH2A, ZWINT, TMEM97, DCTPP1, POLR3K, PTMAP5, SNRPG, SPIN4, DANCR, NOP58, ATP5MC3, DNMT1, TMEM126A, MRPS24, H4C3, H3P6, MELK, PRDX4, POLA1, HAX1, TOMM7, SLC25A5,
NUSAP1, FAM167A, LSM4, SRSF3, HMGB2, PSMB3, POMP, CYC1, DYNLT2B, BZW2, ATP5F1B, ZNG1A, PSMB4, ATAD2, FBXO5, NPY, MCM7, FEN1, SNRPD1, DDT, DHFR, ANP32E, PRSS3, ZNF367, CTNNAL1,
GTF2IP1, BOLA3, EIF5, RARS1, POP5, KNSTRN, TMEM258, MARCKS, NDUFA8, ALDH9A1, ZNHIT3, UNG, YWHAQ, MRPS33, NME1, DLGAP5, FBL, RANBP1, RAB5IF, MCM6, KPNB1, MRPL13, MRPL27, PTTG1, SLBP,
RAD51AP1, UBE2E1, MCM3, TIMM13, PRELID1, SLC25A32, TBCA, EIF4H, SEC31B, PSMA6, ANP32B, CDK1, SEM1, GLRX2, SACK1D, SRSF2, TIMM10, GNG5, COX8A, PA2G4, TOMM6, CSE1L, MRPL53, UFC1, NOP10,
NUCLEOLIN, WDR82, PSMD14, PTMA, SNRPC, ODC1, RTRAF, PEG10, MRPL24, RPN2, PARK7, ERH, RPA3, ENOPH1, TPX2, FABP5, CMC2, PSAT1, CDIPT, ANAPC11, MRPL51, UBE2T, DUT, PFDN2, PKM,
GLO1, PEBP1, SEC61G, DRG1, AHSA1, CCNB1, ALDOA, ENO1, FANCI, DOK4, CDK2AP1, CHCHD2, MAIP1, YBX1, PSMA7, DHX15, KARS1, TOP2A, HSP90AB1, SNX17, BUB1B, GINS1, PRDX1, HMGN1, GGCT,
GINS2, PCLAF, RPL7L1, NCAPG, STRA13, DPY30, TRIAP1, MAGEA3, LIN28B, ITGB3BP, UHRF1, MTHFD1, CCDC167, RUMY4, HSPE1, RFC3, GGH, BANF1, CENPW, HAT1, NEFM, COPS5, SRI, SLIRP, CDC6,
FKBP5, MIR1244-3, ILF2, MRPL18, VDAC2, TMA7, CLIC1, POLR2H, CDK4, RUVBL1, RRM2, DEK, NUF2, PNMA1, RAP1B, STARD7, AKR1C3, SNHG1, CUTA, H2AZ2, PHF19, PSMG1, ACTL6A, PCNA, SNHG19,
TYMS, PRC1, CHMP2A, GSTM3, JTB, SNRNP25, UBE2S, LBR, MTCH1, ZMAT2, NUCKS1, CACYBP, MAD2L1, SPCS1, MCM5, RO60, MRPL9, ITGAE, TRMT112, KPNA2, ORC6, ARPC1A, HMGB1, PSMC1, MGME1,
PTDSS1, SNRPD2, EIF4EBP1, CKS1B, NDUFS6, NAE1, SBDS, PBK, HSPH1, THAP12, CCND1, MPC1, MCM2, MRPL21, PHB2, HMGN2, DPM1, NDUFS3, RMI2, SRSF7, HNRNPA2B1, POLE2, SNHG6, ATRAID, CRNDE,
PHB1, TMPO, DTL, PRR11, PLS3, RMI1, RFC4, MEA1, NDUFAB1, MRPL11, SMC4, NDUFC1, TRMT5, CCNA2, SMIM15, ID2, POP7, NDUFB3, EMC4, DDX21, EIF4A3, DDX39A, ID1, CKS2, USP1,
C1QBP, PAICS, MAGEA6, ATP5MC1, NAA50, TUBG1, PSMA1, CHCHD3, SNRPD3, RPL22L1, SEC11A, MRPL36, AP2S1

Gene set: CCND1 KD human GSE8866 sample 2163
Study: GSE8866
